Organism: Homo sapiens
Source: Enrichr library LINCS L1000 CRISPR KO Consensus Sigs
Set type: genes differentially expressed after knockdown, knockout, mutation or overexpression of the named gene
Resource: https://maayanlab.cloud/sigcom-lincs/#/Download

Up-regulated or higher (245):
GZMB IDH2 ACSF2 NAAA PDZK1 TXNDC9 ECI2 SORL1 NELL2 DEFB1 GNG4 ACTA2 SLC25A13 TEX10 HSD11B2 DNAJC15 AGTR1 GRAMD1C BATF3 ZDHHC14 CHN2 HLA-DMA MT1F KLK6 CD3E
FCGBP BIN2 ADI1 QPRT PER3 STEAP1B GZMA SPON1 GATM DHDDS LEF1 NEFH MT1G TDP1 COL9A3 ALAD PTPRCAP QDPR CASP10 ABCG2 CD2 COL1A2 AKR1C3 ABHD6 TM4SF1
AK4 COBLL1 ESD CLEC11A DTL TUBB2A HSDL2 TMT1A JCHAIN ADH5 S100A7 FLNC HLA-DQB1 GJB1 SLC22A4 PLAAT4 NMI TARP TXN SPAG16 RPS5 AHNAK STMN2 SCG2 UBE2J1
SELENOP RNASEH2A GATA2 TSPAN8 CYBA STEAP1 TF SPARC CXCL14 SLC35G2 CCL5 MAPKAPK3 MT1E MPP1 GNAQ DCTPP1 KLRB1 RBP1 HBD LGALS1 DHRS9 ZIC1 NOS3 NUDT4 GPM6B
ANPEP PRKACB BPHL ACOX2 WNT5A APOBEC3G CNOT8 LPXN PUF60 APOC2 NME4 HLA-DPB1 CD96 ASRGL1 AQP1 APOM VWA5A PACSIN3 RCBTB2 DHRS11 KHK NINJ2 ITM2C SERPINB6 ACVR1
LTF DHCR24 TMEM176A EMP3 SORD HLA-DPA1 CLMN TSPAN1 ARHGAP6 EVL SDHAF3 CAMK2N1 CLCA1 ABCA8 PCK1 DCXR SLC4A4 GBA3 CTSW INSM1 GZMH CRYL1 EPHB2 SPARCL1 COG2
HOXC6 OLFM1 PRIM1 CRYM POLE2 LPAR6 ST6GAL1 ZG16 PDZK1IP1 RB1 CPVL CGA HSD17B8 KCTD12 OGDHL S100B LAGE3 SCML1 SELL LEPR CD8A DPYD TOR1A LIMA1 ADD3
PEG3 TMEM176B HOXB2 CMC2 SERINC5 AGT RGS10 WWTR1 RARRES2 IL2RG TLK1 RNASE6 HPRT1 TLR4 AQP3 RPS4Y1 MAL ZNF185 TBL1XR1 UNG RAMP1 SERPINA3 UGT2B28 SATB2 AIF1
CDCA4 TEX30 SERPINA1 SNAP25 ADA2 MYCN PIPOX SLC26A2 JAM3 DNASE1L3 FGFR3 DEGS1 FABP1 CXCL12 HAT1 PALMD HLTF NDN LGALS3 ROBO1 PAH IARS2 FGL2 TGFBR3 IL17RB
CD3D PRF1 LGALS2 PTPRN2 QPCT ITM2A XPO7 STK10 CEACAM5 NVL NUSAP1 PLK1 MAFB PITPNC1 BEX1 CRYBG1 LCP1 TTC38 CRIP1 NRN1

Down-regulated or lower (243):
AK1, HPGD, GAB2, FCN3, TESC, MYOF, VPREB3, CLPX, IKBKE, MYL1, PPP1R15A, LOXL2, MB, JMJD6, FABP4, DRAM1, PNMA2, SUPV3L1, TENT4A, CRK, CNPY3, NEDD9, PXDN, LMO3, PKM,
GNAS, S100A8, CKAP4, PCDH9, MFGE8, BCL3, SLN, PLXNA1, PLEKHM1, ARMCX3, IFI6, DDAH1, RSAD2, NR4A2, ACOT9, HERC6, RGS13, SLCO4A1, RELB, SLC7A5, FNDC3B, MPRIP, USP25, CD81, SLIT2,
MN1, RND3, KRT19, RCAN2, HSPA5, CDKN2A, MSLN, TOX, CD9, MDM2, DDIT3, PTGIS, ANXA3, CTBP2, MCL1, DDX6, LAMP3, TLE1, ASPN, ROPN1B, ENTPD4, STAP1, SRD5A1, BTBD3, KCNB1,
PDE4DIP, NKX2-1, KLF6, SIK1, FGG, RIT1, THBS2, MYH2, ZNF160, ADGRF5, IKZF1, CXCL13, BST2, CKM, MYBPC1, PFKFB3, NXN, RBCK1, PPIB, FAM13A, WSB1, HSPA1A, KRT7, LRRC2, SS18,
PLD3, FBXW7, RRAGD, EGFL6, REL, SCARB2, SLC38A1, DST, PLXND1, ACTA1, ARHGEF2, CA12, GABRP, CHAC1, NCOA3, PELI1, MET, CTSB, ATF3, RIMS3, DKK1, CCN2, KRT18, MEF2C, ALDH3A2,
CXCL10, SLC2A1, AMIGO2, PFKM, SOX11, PLCB4, RFTN1, YME1L1, TRIB3, PIK3R1, TNNC1, TRIB1, ANO1, IRS2, BCL6, ECM1, CD55, MDM4, MBP, RGCC, PMM2, GPR88, ATP9A, XAF1, RBM47,
CSRP3, CHI3L1, FADS3, HSPH1, YTHDF1, ZNF165, MLLT3, ALDH3A1, CYP4B1, OLFML2A, SYNM, EIF2S3, YBX3, DLC1, MUC5B, NR2F6, ELANE, DSC3, SMAD3, GBP2, AUTS2, ZNF117, PLPP2, PLK2, ALCAM,
TNNC2, EREG, ANKRD12, MYL2, ADORA2B, PBX1, AREG, EXT1, ACTN1, NETO2, MBOAT7, FRS2, MYO6, RBPMS, PDE8B, F2RL1, EGR1, PEG10, TCL1A, CD163, LMO4, KLHL41, RABGAP1L, IFIT3, KLF5,
MICAL2, FBN2, TMSB15A, AKAP13, MMP9, CDC20, TNFRSF10B, STC2, B4GALT1, PDE10A, MTCL1, COCH, MX1, TTN, CHST15, NUPR1, RRBP1, EPS8L2, RYR1, RAPGEF2, VEGFA, CADM1, DPYSL2, GATA6, ARPP21,
COL5A2, LY6E, CEBPB, BMP2, COL2A1, SLC12A2, MARCO, ASNS, SIX3, PAM, MYOZ2, ADAMTS5, TES, KLHL24, TLE4, CCN1, TBL1X, SMURF2

Gene list: LPA
